Gene list: LJP005 HA1E 24H-TWS-119-1.11
Species: Homo sapiens
Database: Enrichr library LINCS L1000 Chem Pert
Set type: genes differentially expressed after treatment with a drug or compound
Resource: https://clue.io/

Up-regulated or higher (61):
- ARL4C (ARF like GTPase 4C)
- GATM (glycine amidinotransferase)
- SULF1 (sulfatase 1)
- MMP12 (matrix metallopeptidase 12)
- RIMS3 (regulating synaptic membrane exocytosis 3)
- TSPO (translocator protein)
- MYL6B (myosin light chain 6B)
- TNIK (TRAF2 and NCK interacting kinase)
- THBS2 (thrombospondin 2)
- NMU (neuromedin U)
- BST2 (bone marrow stromal cell antigen 2)
- NEFL (neurofilament light chain)
- RGS5 (regulator of G protein signaling 5)
- TUBB2B (tubulin beta 2B class IIb)
- IL32 (interleukin 32)
- RAB31 (RAB31, member RAS oncogene family)
- CALR (calreticulin)
- NUPR1 (nuclear protein 1, transcriptional regulator)
- MATN2 (matrilin 2)
- GSDME (gasdermin E)
- ANOS1 (anosmin 1)
- ICAM1 (intercellular adhesion molecule 1)
- CAPG (capping actin protein, gelsolin like)
- TMEM45A (transmembrane protein 45A)
- REEP1 (receptor accessory protein 1)
- SOD2 (superoxide dismutase 2)
- PRKAR2B (protein kinase cAMP-dependent type II regulatory subunit beta)
- SUPV3L1 (Suv3 like RNA helicase)
- GNAS (GNAS complex locus)
- CCL2 (C-C motif chemokine ligand 2)
- IFI16 (interferon gamma inducible protein 16)
- FNBP1L (formin binding protein 1 like)
- SLC38A1 (solute carrier family 38 member 1)
- PODXL (podocalyxin like)
- TMSB15A (thymosin beta 15A)
- SORBS1 (sorbin and SH3 domain containing 1)
- SCPEP1 (serine carboxypeptidase 1)
- PBX3 (PBX homeobox 3)
- THAP11 (THAP domain containing 11)
- SYT11 (synaptotagmin 11)
- PNMA2 (PNMA family member 2)
- SLPI (secretory leukocyte peptidase inhibitor)
- CD44 (CD44 molecule (IN blood group))
- AKR1B1 (aldo-keto reductase family 1 member B)
- MGP (matrix Gla protein)
- GPC1 (glypican 1)
- PLAAT3 (phospholipase A and acyltransferase 3)
- LITAF (lipopolysaccharide induced TNF factor)
- CHI3L1 (chitinase 3 like 1)
- NDRG4 (NDRG family member 4)
- AHNAK2 (AHNAK nucleoprotein 2)
- PLAAT4 (phospholipase A and acyltransferase 4)
- DPYSL3 (dihydropyrimidinase like 3)
- C1R (complement C1r)
- SEL1L3 (SEL1L family member 3)
- GPNMB (glycoprotein nmb)
- CSRP1 (cysteine and glycine rich protein 1)
- RGS1 (regulator of G protein signaling 1)
- SOX11 (SRY-box transcription factor 11)
- BHLHE41 (basic helix-loop-helix family member e41)
- TPM2 (tropomyosin 2)

Down-regulated or lower (60):
- MT1E (metallothionein 1E)
- CHRDL1 (chordin like 1)
- SIRT3 (sirtuin 3)
- NT5E (5'-nucleotidase ecto)
- MOK (MOK protein kinase)
- EGR1 (early growth response 1)
- CEACAM6 (CEA cell adhesion molecule 6)
- IARS2 (isoleucyl-tRNA synthetase 2, mitochondrial)
- MT1M (metallothionein 1M)
- AKR1C1 (aldo-keto reductase family 1 member C1)
- COL6A2 (collagen type VI alpha 2 chain)
- CCR7 (C-C motif chemokine receptor 7)
- FXYD3 (FXYD domain containing ion transport regulator 3)
- KCNE4 (potassium voltage-gated channel subfamily E regulatory subunit 4)
- FDFT1 (farnesyl-diphosphate farnesyltransferase 1)
- EREG (epiregulin)
- CEACAM1 (CEA cell adhesion molecule 1)
- CXCL12 (C-X-C motif chemokine ligand 12)
- AREG (amphiregulin)
- STK10 (serine/threonine kinase 10)
- ENPP2 (ectonucleotide pyrophosphatase/phosphodiesterase 2)
- FZD7 (frizzled class receptor 7)
- AOX1 (aldehyde oxidase 1)
- INHBA (inhibin subunit beta A)
- HES1 (hes family bHLH transcription factor 1)
- COQ8A (coenzyme Q8A)
- CHN2 (chimerin 2)
- STC2 (stanniocalcin 2)
- ANPEP (alanyl aminopeptidase, membrane)
- SNAI2 (snail family transcriptional repressor 2)
- INSIG1 (insulin induced gene 1)
- CCND1 (cyclin D1)
- LPAR1 (lysophosphatidic acid receptor 1)
- GCLC (glutamate-cysteine ligase catalytic subunit)
- AGTR1 (angiotensin II receptor type 1)
- PCOLCE2 (procollagen C-endopeptidase enhancer 2)
- PPARG (peroxisome proliferator activated receptor gamma)
- ITM2A (integral membrane protein 2A)
- DHCR7 (7-dehydrocholesterol reductase)
- TSPAN4 (tetraspanin 4)
- APOA2 (apolipoprotein A2)
- TBX2 (T-box transcription factor 2)
- MAN1A1 (mannosidase alpha class 1A member 1)
- MSMO1 (methylsterol monooxygenase 1)
- DSP (desmoplakin)
- TFF3 (trefoil factor 3)
- S100P (S100 calcium binding protein P)
- MICAL2 (microtubule associated monooxygenase, calponin and LIM domain containing 2)
- ECI2 (enoyl-CoA delta isomerase 2)
- ELL2 (elongation factor for RNA polymerase II 2)
- SPRY2 (sprouty RTK signaling antagonist 2)
- DLC1 (DLC1 Rho GTPase activating protein)
- SLC16A6 (solute carrier family 16 member 6)
- GPX3 (glutathione peroxidase 3)
- COL1A1 (collagen type I alpha 1 chain)
- CPB1 (carboxypeptidase B1)
- NQO1 (NAD(P)H quinone dehydrogenase 1)
- TSPAN13 (tetraspanin 13)
- SMURF2 (SMAD specific E3 ubiquitin protein ligase 2)
- AKR1C3 (aldo-keto reductase family 1 member C3)
